Chlorhexidine (diacetate)_PANC-1
Homo sapiens, Harmonizome dataset Tahoe Therapeutics Tahoe 100M Perturbation Atlas

Chlorhexidine (diacetate) perturbation in PANC-1 cell line (Tahoe Therapeutics)

Set type: drug perturbation
Association: gene-drug perturbation associations by differential expression of gene following drug perturbation
Measurement: gene expression by RNA-seq

Increased expression (100):
- VCL (vinculin)
- DST (dystonin)
- MYH9 (myosin heavy chain 9)
- HNRNPA2B1 (heterogeneous nuclear ribonucleoprotein A2/B1)
- RPS12 (ribosomal protein S12)
- CD44 (CD44 molecule (IN blood group))
- ASPH (aspartate beta-hydroxylase)
- ERRFI1 (ERBB receptor feedback inhibitor 1)
- WWTR1 (WW domain containing transcription regulator 1)
- JMJD1C (jumonji domain containing 1C)
- SFTPA2 (surfactant protein A2)
- SDK1 (sidekick cell adhesion molecule 1)
- RPL35A (ribosomal protein L35a)
- MCL1 (MCL1 apoptosis regulator, BCL2 family member)
- ANKRD11 (ankyrin repeat domain 11)
- RPS3 (ribosomal protein S3)
- KCNMA1 (potassium calcium-activated channel subfamily M alpha 1)
- MKI67 (marker of proliferation Ki-67)
- TBC1D8 (TBC1 domain family member 8)
- FNDC3B (fibronectin type III domain containing 3B)
- ACTN4 (actinin alpha 4)
- SMAD3 (SMAD family member 3)
- MACF1 (microtubule actin crosslinking factor 1)
- HSP90AB1 (heat shock protein 90 alpha family class B member 1)
- ITGB1 (integrin subunit beta 1)
- SUPT5H (SPT5 homolog, DSIF elongation factor subunit)
- UACA (uveal autoantigen with coiled-coil domains and ankyrin repeats)
- RPL37A (ribosomal protein L37a)
- SLC4A7 (solute carrier family 4 member 7)
- ENO1 (enolase 1)
- ITGA2 (integrin subunit alpha 2)
- PTP4A2 (protein tyrosine phosphatase 4A2)
- SMYD3 (SET and MYND domain containing 3)
- CSNK1A1 (casein kinase 1 alpha 1)
- TM4SF1 (transmembrane 4 L six family member 1)
- TXNRD1 (thioredoxin reductase 1)
- EGR1 (early growth response 1)
- HNRNPA1 (heterogeneous nuclear ribonucleoprotein A1)
- MT2A (metallothionein 2A)
- SLC38A2 (solute carrier family 38 member 2)
- IMMP2L (inner mitochondrial membrane peptidase subunit 2)
- PITPNC1 (phosphatidylinositol transfer protein cytoplasmic 1)
- DDAH1 (dimethylarginine dimethylaminohydrolase 1)
- KTN1 (kinectin 1)
- SET (SET nuclear proto-oncogene)
- SAMD4B (sterile alpha motif domain containing 4B)
- VMP1 (vacuole membrane protein 1)
- LPP (LIM domain containing preferred translocation partner in lipoma)
- EFNA5 (ephrin A5)
- RPL26 (ribosomal protein L26)
- CRIM1 (cysteine rich transmembrane BMP regulator 1)
- TPM3 (tropomyosin 3)
- PRELID2 (PRELI domain containing 2)
- HSP90AA1 (heat shock protein 90 alpha family class A member 1)
- GCNT2 (glucosaminyl (N-acetyl) transferase 2 (I blood group))
- SEPTIN9 (septin 9)
- SPTBN1 (spectrin beta, non-erythrocytic 1)
- RPS17 (ribosomal protein S17)
- KCNQ5 (potassium voltage-gated channel subfamily Q member 5)
- SRRM2 (serine/arginine repetitive matrix 2)
- DGKD (diacylglycerol kinase delta)
- CENPF (centromere protein F)
- RERE (arginine-glutamic acid dipeptide repeats)
- SFPQ (splicing factor proline and glutamine rich)
- NAP1L1 (nucleosome assembly protein 1 like 1)
- RTN4 (reticulon 4)
- LRRFIP1 (LRR binding FLII interacting protein 1)
- MCTP1 (multiple C2 and transmembrane domain containing 1)
- ATXN1 (ataxin 1)
- PLEKHG2 (pleckstrin homology and RhoGEF domain containing G2)
- ANGPTL4 (angiopoietin like 4)
- PAF1 (PAF1 component of Paf1/RNA polymerase II complex)
- SPRED2 (sprouty related EVH1 domain containing 2)
- AHNAK2 (AHNAK nucleoprotein 2)
- BIRC2 (baculoviral IAP repeat containing 2)
- RPL23 (ribosomal protein L23)
- THSD4 (thrombospondin type 1 domain containing 4)
- ITGB5 (integrin subunit beta 5)
- DNMBP (dynamin binding protein)
- PDE10A (phosphodiesterase 10A)
- HNRNPU (heterogeneous nuclear ribonucleoprotein U)
- EIF2S2 (eukaryotic translation initiation factor 2 subunit beta)
- LDHA (lactate dehydrogenase A)
- DSCAM (DS cell adhesion molecule)
- SATB2 (SATB homeobox 2)
- NCEH1 (neutral cholesterol ester hydrolase 1)
- CARD18 (caspase recruitment domain family member 18)
- RPS27A (ribosomal protein S27a)
- AFDN (afadin, adherens junction formation factor)
- EXT1 (exostosin glycosyltransferase 1)
- PLOD2 (procollagen-lysine,2-oxoglutarate 5-dioxygenase 2)
- ARRDC3 (arrestin domain containing 3)
- HNRNPH1 (heterogeneous nuclear ribonucleoprotein H1)
- KLF7 (KLF transcription factor 7)
- TOP2A (DNA topoisomerase II alpha)
- NFE2L1 (NFE2 like bZIP transcription factor 1)
- AKT2 (AKT serine/threonine kinase 2)
- RAD51B (RAD51 paralog B)
- HSPA9 (heat shock protein family A (Hsp70) member 9)
- SLC35F3 (solute carrier family 35 member F3)

Decreased expression (100):
GAPDH, VIM, RPS16, FBL, HSP90B1, SCD, AHNAK, S100A6, ACTG1, PTMA, HSPA5, AKAP12, LOC112694756, CTSD, ZCCHC7, TAF1D, WASF2, HSPG2, RPLP0, WDR45B, PDGFB, RPS5, TMEM123, FTH1, RPL28,
TANC2, RPL27A, HDLBP, TMSB10, USP3, UBC, GNAS, TUBB, SPINT2, POTEF, P4HB, ERO1A, ASTN2, RLF, H1-0, CANX, ACBD3, PPDPF, EEPD1, NPR2, KMT2A, TAPBP, CCND1, MARCKS, PKM,
SEC24A, S100A10, ZFP36, COPB1, TRPM7, LARS1, FBXO17, ATP5F1B, RBM3, MYADM, RPL8, NUCKS1, CHCHD2, SRP54, VDAC1, RTN3, CCNI, IBTK, LMAN1, INSIG1, RPL39, GFPT1, PPARG, IRF2BP2, TMEM263,
ECH1, PNRC1, CKB, SUCO, OXSR1, SQLE, NOLC1, KDM5B, P4HA1, ARF1, HSPB1, TUBA1B, KNOP1, IARS1, LGALS1, PDIA3, DEK, FBXO27, ARID2, FAU, NPEPPS, KLHL24, BTG1, TPD52, ESYT2
